Organism: Homo sapiens
Source: Harmonizome dataset CMAP Signatures of Differentially Expressed Genes for Small Molecules
Set type: small molecule perturbation
Association: gene-small molecule associations by differential expression of gene following small molecule perturbation
Measurement: gene expression by microarray

Increased expression (99):
- TIMM50 (translocase of inner mitochondrial membrane 50)
- ERAP2 (endoplasmic reticulum aminopeptidase 2)
- SMG1 (SMG1 nonsense mediated mRNA decay associated PI3K related kinase)
- LIMD1 (LIM domain containing 1)
- GRTP1 (growth hormone regulated TBC protein 1)
- ENTPD4 (ectonucleoside triphosphate diphosphohydrolase 4)
- CASP6 (caspase 6)
- BAZ1B (bromodomain adjacent to zinc finger domain 1B)
- ZNF91 (zinc finger protein 91)
- DSC2 (desmocollin 2)
- ELP6 (elongator acetyltransferase complex subunit 6)
- ONECUT2 (one cut homeobox 2)
- ZC3HAV1 (zinc finger CCCH-type containing, antiviral 1)
- SEMA4F (ssemaphorin 4F)
- RREB1 (ras responsive element binding protein 1)
- HMOX1 (heme oxygenase 1)
- TTF1 (transcription termination factor 1)
- NUBPL (NUBP iron-sulfur cluster assembly factor, mitochondrial)
- ZNF430 (zinc finger protein 430)
- TRIM16 (tripartite motif containing 16)
- BAX (BCL2 associated X, apoptosis regulator)
- POGZ (pogo transposable element derived with ZNF domain)
- EMP1 (epithelial membrane protein 1)
- SH2D3A (SH2 domain containing 3A)
- KRT24 (keratin 24)
- ZNF205 (zinc finger protein 205)
- LRRC37A3 (leucine rich repeat containing 37 member A3)
- ZNF652 (zinc finger protein 652)
- CTRC (chymotrypsin C)
- HNRNPH1 (heterogeneous nuclear ribonucleoprotein H1)
- HIRA (histone cell cycle regulator)
- POMT2 (protein O-mannosyltransferase 2)
- TTC9 (tetratricopeptide repeat domain 9)
- NCS1 (neuronal calcium sensor 1)
- RDH11 (retinol dehydrogenase 11)
- PIDD1 (p53-induced death domain protein 1)
- CNN2 (calponin 2)
- ALDH3B1 (aldehyde dehydrogenase 3 family member B1)
- ATM (ATM serine/threonine kinase)
- TEP1 (telomerase associated protein 1)
- CLN8 (CLN8 transmembrane ER and ERGIC protein)
- ATP6V1A (ATPase H+ transporting V1 subunit A)
- PPP3R1 (protein phosphatase 3 regulatory subunit B, alpha)
- TNKS2 (tankyrase 2)
- MUC3B (mucin 3B, cell surface associated)
- LRRC40 (leucine rich repeat containing 40)
- LRRFIP1 (LRR binding FLII interacting protein 1)
- CRK (CRK proto-oncogene, adaptor protein)
- DTX2P1-UPK3BP1-PMS2P11 (DTX2P1-UPK3BP1-PMS2P11 readthrough, transcribed pseudogene)
- BBC3 (BCL2 binding component 3)
- DBR1 (debranching RNA lariats 1)
- EYA4 (EYA transcriptional coactivator and phosphatase 4)
- ICOSLG (inducible T cell costimulator ligand)
- VAMP2 (vesicle associated membrane protein 2)
- C1RL (complement C1r subcomponent like)
- STX16 (syntaxin 16)
- PCNX1 (pecanex 1)
- MYL4 (myosin light chain 4)
- RABGAP1 (RAB GTPase activating protein 1)
- SLC7A11 (solute carrier family 7 member 11)
- GAB1 (GRB2 associated binding protein 1)
- SS18 (SS18 subunit of BAF chromatin remodeling complex)
- AP1S1 (adaptor related protein complex 1 subunit sigma 1)
- RAB11B (RAB11B, member RAS oncogene family)
- GNL3L (G protein nucleolar 3 like)
- EIF2S3 (eukaryotic translation initiation factor 2 subunit gamma)
- PRAMEF11 (PRAME family member 11)
- SLC48A1 (solute carrier family 48 member 1)
- CASP2 (caspase 2)
- PIP5K1A (phosphatidylinositol-4-phosphate 5-kinase type 1 alpha)
- MED6 (mediator complex subunit 6)
- ZKSCAN1 (zinc finger with KRAB and SCAN domains 1)
- CPM (carboxypeptidase M)
- ACVR1B (activin A receptor type 1B)
- RIOK3 (RIO kinase 3)
- DBT (dihydrolipoamide branched chain transacylase E2)
- AK2 (adenylate kinase 2)
- PDAP1 (PDGFA associated protein 1)
- RNGTT (RNA guanylyltransferase and 5'-phosphatase)
- TFPI (tissue factor pathway inhibitor)
- RFC2 (replication factor C subunit 2)
- ST3GAL2 (ST3 beta-galactoside alpha-2,3-sialyltransferase 2)
- TUBD1 (tubulin delta 1)
- YIPF5 (Yip1 domain family member 5)
- GUSBP3 (GUSB pseudogene 3)
- ZC3H12A (zinc finger CCCH-type containing 12A)
- GON4L (gon-4 like)
- HSD17B6 (hydroxysteroid 17-beta dehydrogenase 6)
- RAB3B (RAB3B, member RAS oncogene family)
- SPATS2L (spermatogenesis associated serine rich 2 like)
- LPCAT4 (lysophosphatidylcholine acyltransferase 4)
- ZNF93 (zinc finger protein 93)
- NFKBIB (NFKB inhibitor beta)
- GINS4 (GINS complex subunit 4)
- TNFSF15 (TNF superfamily member 15)
- ABHD18 (abhydrolase domain containing 18)
- PLEKHB2 (pleckstrin homology domain containing B2)
- SIRT5 (sirtuin 5)
- SLC30A5 (solute carrier family 30 member 5)

Decreased expression (98):
ACADS ACTR8 AKR1B1 ANG ANGPT4 APOL6 ARHGAP45 ASPHD1 ATP11B ATP6V1G2 ATPAF2 BET1L BIK BRME1 BTBD8 CARMIL1 CDKN1A CHST10 CLBA1 CSF1R DDX31 DEF6 DMTN DPF3 EFNB1
EHF ETNK2 EXOSC9 FAAP100 FBXO2 FCGR2A FNDC4 GALK1 GPATCH3 GSTT2 H2AC25 HDHD3 HIVEP3 HOXA1 HOXA4 IFI6 KCNMB3 KCTD20 KRT6A LIME1 LIPG LOC730101 MAP3K7CL MKLN1 MLYCD
MTERF4 MVP NFKBIL1 NID2 NR3C2 NRSN2 OLFML3 OR7E47P OVGP1 PARM1 PCTP PHF14 RANBP17 RARS1 RPS6KA4 RTL10 SEMA7A SERTAD3 SIRT6 SLC30A4 SNAPC2 SPOUT1 ST7L STAC STARD5
TAF15 TBKBP1 TCTN2 THOC6 THRB TIMM10B TMEM8B TNFRSF17 TRAIP TRAPPC13 TRAPPC14 TRIM45 TRMT2A TTLL7 TUBG2 ULK1 YIPF1 ZBTB39 ZFYVE16 ZNF219 ZNF32 ZNF34 ZNF816

Set: AG-012559-6884
